Chrysene
Homo sapiens, Enrichr library LINCS L1000 Chem Pert Consensus Sigs

Set type: genes differentially expressed after treatment with a drug or compound
Resource: https://maayanlab.cloud/sigcom-lincs/#/Download

Up-regulated or higher (248):
A2M, ABHD6, ACOT9, ACTA1, ADAM9, ADAMTS1, ADO, AKR7A2, AP2A2, APOBEC3B, APOD, ARG2, ARNT2, ASNS, ATP2A1, ATP2A2, BCAM, BEX1, C1QA, C1QB, CAPN3, CAPRIN2, CARD10, CASP2, CBS,
CBX1, CCDC86, CD86, CDC20, CDH3, CDK16, CDK18, CHGB, CHMP6, CIT, CITED1, CKM, CLNS1A, COL4A5, COL4A6, CSRP3, CTSH, CXCL13, CXCL14, CYP4B1, DCLK1, DDAH1, DEGS1, DES, DESI2,
DICER1, DKC1, DKK1, DLC1, DLK1, DNM1L, DUSP6, DUSP7, EFR3A, EIF2S3, ENG, ENO3, ESF1, ETS2, ETV4, EWSR1, FCER2, FLRT3, FN1, G3BP1, GALNT2, GLRX2, GNAS, GPC3, GPNMB,
GRAMD4, GRIA2, GSDME, HLA-DRA, HMG20B, HMGCS1, HNRNPL, HOMER3, HOPX, HSPA8, IDO1, IFI6, IGF2BP3, IGHMBP2, IGLL1, IGSF3, INAVA, IRAK1, IRF3, ITGA3, JAG1, JCHAIN, KDM6A, KIAA0930, KIF5B,
KLHL41, KRT6A, LAMC1, LAMP3, LAPTM4B, LAT2, LDB3, LGALS3BP, LMNB2, LMO3, LSP1, LY6E, LY86, MAGEA12, MAGEA3, MAGEA6, MAP3K6, MARCKSL1, MAST2, MBP, MEF2C, MELK, MFHAS1, MFSD12, MICAL1,
MID1IP1, MS4A1, MX1, MYBPC1, MYBPC2, MYC, MYH11, MYH2, MYL1, MYL2, MYO1D, MYOZ1, NCAPD3, NDNF, NEFH, NEFM, NES, NID1, NKX3-1, NR1H2, NTS, NXN, OGT, OLFML2A, PAK1,
PAXIP1, PBX3, PCGF3, PCNA, PDLIM5, PDLIM7, PEX6, PFN2, PHGDH, PHLDA2, PKM, PKP1, PLA1A, PLCB3, PLD3, PLS3, PLXNB2, PLXNC1, PMEL, POLR1D, POLRMT, PRAME, PRPF6, PTP4A3, PTPN3,
PUDP, PYGM, RAB38, RASSF4, RBCK1, RBM34, RET, RFTN1, RGS12, RGS5, RHOBTB2, RNASE1, RNASE6, RNF19B, RPS4Y1, RRP12, RTN2, RXYLT1, SCGB1A1, SELENOP, SERPINI1, SETBP1, SFN, SFRP1, SFTPA2,
SFTPB, SFTPC, SFTPD, SHC1, SMC1A, SMS, SMTN, SMYD3, SNAP25, SNX7, SOCS1, SPATA20, SPINK2, SPRR1B, SPRY4, SQLE, SRPX, STIP1, STXBP6, TBX2, TCF4, TCTA, TENT4A, TGFA, TIMM17B,
TIMM9, TJP2, TNFRSF21, TNNC1, TNNC2, TNNI1, TNNI2, TNNT1, TP63, TPM3, TRIB3, TRIO, TTN, TYRP1, UBA1, UBTF, USP13, VSNL1, VWF, YTHDF1, ZBED4, ZBTB16, ZNF692

Down-regulated or lower (247):
ABHD4, ACKR3, ADD3, ADM, AHNAK, AKR1C3, ALAD, ALDH1A1, ALDH2, ANXA1, ANXA10, AQP9, ATP9A, AZU1, BAALC, BAG1, BCL2A1, BHLHE41, CA12, CARHSP1, CASP4, CCDC47, CD14, CD2, CD200,
CDH2, CDO1, CEACAM7, CEMIP, CEP70, CHI3L1, CHPT1, CIAO3, CITED2, CLC, COBLL1, COX4I1, COX5B, CPS1, CRABP2, CRIP1, CRIPT, CTSS, CXCL1, CXCL12, CXCL2, CXCL3, CXCL5, CXCL6, CXCL8,
CYBA, CYP1B1, CYP4F3, DERA, DHRS3, DHX40, DIAPH1, DLD, DLST, DNAJB9, DOK5, DSP, DUSP1, DYNC2LI1, EEIG1, EFEMP1, EFHD1, ELANE, ELF3, ERAP1, ESR1, ETNPPL, F5, FAM171A1, FAP,
FBXO3, FCN1, FGF2, FNBP1L, FPR1, FTH1, FYB1, G0S2, GABARAPL1, GABRP, GAS1, GBP2, GLIPR1, GLUL, GNLY, GOLT1B, GPM6B, GRAMD1C, GREM1, GULP1, GZMB, HBB, HP, HSPA1A, ICOS,
ID4, IFRD2, IFT20, IGFBP5, IL15, IL6ST, INHBA, IQCK, ITGBL1, ITK, JMJD6, KCNN4, KLF9, KLRB1, KRT15, LACTB2, LCN2, LEPR, LOX, LTB, LXN, LYZ, MAP1LC3B, MBD2, MDFIC,
MFAP5, MMP12, MMP3, MPO, MUC4, MXI1, MXRA7, MYB, MYO5C, NAT1, NAT2, NDUFA5, NDUFV2, NHERF1, NINJ1, NMT2, NNMT, NPR3, NR3C1, NUDT4, OLFM4, OPTN, PAPSS2, PCK1, PCYOX1,
PDCD4, PDIA3, PENK, PEX11A, PGAM1, PHACTR2, PI3, PIGT, PIK3IP1, PLA2G2A, PLAUR, PLOD2, PLSCR4, PPP1R3C, PRG2, PRKACB, PROM1, PTGES, PTX3, RAB13, RAB5IF, RAD23B, RARRES1, RARRES2, RASGRP1,
RBP4, REG1A, RGCC, RGS2, RHOB, RIOK3, RMND1, RNASE2, RTN3, RUNX1, S100A10, S100A12, S100A9, S100P, SCRG1, SDC2, SERP1, SERPINA3, SERPINB1, SFRP4, SHOC2, SLC1A1, SLC2A3, SLC38A6, SLC39A8,
SLC4A4, SOD2, SORBS2, SPINK4, SPON1, SPP1, SPTLC1, SRGN, STK38, STOM, SULF1, SULT1A1, TCN1, TFF1, TFPI, TFPI2, THBS1, TIMP3, TMED9, TMEM45A, TMEM47, TNFAIP2, TNFAIP8, TNIP1, TOB1,
TPD52L1, TRAPPC3, TRPS1, TSPAN12, TSPAN13, TSPAN31, TXNDC9, U2AF1, UBE2E3, UCHL1, UGT2B15, UGT2B28, VAMP8, VCAM1, VCAN, VNN1, YPEL5, ZDHHC6, ZHX2, ZNF423, ZNF586, ZNF91
